Organism: Homo sapiens
Source: Enrichr library LINCS L1000 Chem Pert
Set type: genes differentially expressed after treatment with a drug or compound
Resource: https://clue.io/

Up-regulated or higher (20):
- AKT1 (AKT serine/threonine kinase 1)
- ALG8 (ALG8 alpha-1,3-glucosyltransferase)
- ARG2 (arginase 2)
- ATP2A3 (ATPase sarcoplasmic/endoplasmic reticulum Ca2+ transporting 3)
- BIN3-IT1 (BIN3 intronic transcript 1)
- CACNB2 (calcium voltage-gated channel auxiliary subunit beta 2)
- CDKN2D (cyclin dependent kinase inhibitor 2D)
- CHIC2 (cysteine rich hydrophobic domain 2)
- DEXI (Dexi homolog)
- DHRS12 (dehydrogenase/reductase 12)
- GADD45B (growth arrest and DNA damage inducible beta)
- GHR (growth hormone receptor)
- GRM5 (glutamate metabotropic receptor 5)
- HSPG2 (heparan sulfate proteoglycan 2)
- IFRD1 (interferon related developmental regulator 1)
- ITGBL1 (integrin subunit beta like 1)
- PARD3 (par-3 family cell polarity regulator)
- TAF6 (TATA-box binding protein associated factor 6)
- TBC1D1 (TBC1 domain family member 1)
- TOR1AIP1 (torsin 1A interacting protein 1)

Down-regulated or lower (21):
- CASP1 (caspase 1)
- ANXA11 (annexin A11)
- NTRK2 (neurotrophic receptor tyrosine kinase 2)
- AIMP2 (aminoacyl tRNA synthetase complex interacting multifunctional protein 2)
- ZNHIT6 (zinc finger HIT-type containing 6)
- ATP2B2 (ATPase plasma membrane Ca2+ transporting 2)
- ACO2 (aconitase 2)
- ZNHIT2 (zinc finger HIT-type containing 2)
- ZNF787 (zinc finger protein 787)
- ALDH9A1 (aldehyde dehydrogenase 9 family member A1)
- FEV (FEV transcription factor, ETS family member)
- GRID2 (glutamate ionotropic receptor delta type subunit 2)
- ZNF783 (zinc finger protein 783)
- ZNF79 (zinc finger protein 79)
- CLEC1B (C-type lectin domain family 1 member B)
- ZSCAN12 (zinc finger and SCAN domain containing 12)
- LYN (LYN proto-oncogene, Src family tyrosine kinase)
- DLEC1 (DLEC1 cilia and flagella associated protein)
- ZNHIT3 (zinc finger HIT-type containing 3)
- BHLHE40 (basic helix-loop-helix family member e40)
- ALDOA (aldolase, fructose-bisphosphate A)

Gene set: CPC012 ASC 24H-stock3s-32439-10.0
